# BC-82-PP66_0.1uM

Organism: Homo sapiens
Source: Harmonizome dataset NIBR DRUG-seq U2OS MoA Box Gene Expression Profiles
Set type: drug perturbation
Association: gene-drug perturbation associations by differential expression of gene following drug perturbation
Measurement: gene expression by RNA-seq

Dose=0.1uM, (E)-N'-(1-(5-chloro-2-hydroxyphenyl)ethylidene)-3-(morpholinosulfonyl)benzohydrazide, KDM1A inhibitor;KDM1A (LSD1) inhibitor targeting KDM1A (Novartis, 135743577)

Increased expression (38):
RPS14, TPI1, RPL31, PGK1, GAPDH, LOC112694756, LSM7, NPPB, MYL6, RPL18A, RPL7A, ENO1, LDHA, STOML2, CA9, WDR54, S100A9, TRAP1, GLB1L2, DDIT4, S100A10, C5orf46, RPLP2, CISD1, THOC6,
PPDPF, SDC4, TRIM56, RBM3, PFKL, RPL37A, RHOG, FAM162A, YBX1, MZT2A, PGP, KRT17, SCO2

Decreased expression (10):
DHRS2 TRIM16 DVL3 NME1-NME2 PAFAH1B1 HSPA8 HNRNPDL MSRA TLCD5 CYB561

Link: https://pubchem.ncbi.nlm.nih.gov/compound/135743577
